Organism: Homo sapiens
Source: CM4AI KOLF21J CRISPRi Gene Perturbation Atlas, Harmonizome

Up-regulated genes (210):
ASB15, NADK, SLC35A5, GSC, CIMAP1B, NEURL3, ISM2, ANKRD34A, MRPL10, PIK3R1, TMCO5A, CIBAR2, MYL11, TMEM92, KRT27, HPGDS, MRC1, TSSK4, IL31RA, GTF2F2, SCN2B, NRROS, ANGEL1, MB, LANCL3,
EPGN, SST, YIPF7, RXYLT1, CPNE6, LGALS12, POTEI, USH1G, DEFB109B, SERTM1, LRAT, SAMD11, CBY2, HOXC13, CX3CR1, LURAP1L, ELMO3, PCDHA4, FAM221B, CLEC1A, FRG2C, KCNN4, CHRNA10, SPINT4, TAS1R1,
ERVFRD-1, TAL1, SPEF2, FZD1, C8orf48, PBOV1, CFAP74, WDR64, PDILT, OR52N1, RCVRN, SPATA31G1, GPR55, SPDEF, SMLR1, RSPH4A, CST4, ANTXRL, LGI1, PHOX2A, ZNF324B, PDK4, ACKR5, SBSN, CLEC7A,
GPR149, PATL1, CHADL, CXCL16, ACER3, ADIRF, SLC18A3, ADRA1B, AREG, FCGR2B, OSGIN1, ERI1, CELF6, PADI2, GLYAT, RAB6D, PAX3, NKX2-6, SP6, CYREN, EMC4, ATOH7, SMIM41, HRCT1, AVPR1B,
DLX5, CRY2, CEP295NL, ERICH3, UBA1, CLDN2, DYRK2, SLC11A2, ZNF235, GNG13, LDB3, MORC1, A1CF, SLC12A8, TFAP2A, NENF, AGXT2, PIK3C2A, OXT, DMP1, ERICH6B, PAX7, PKD2L1, PARP3, SPATS1,
GALR2, TRPM5, WFDC13, SMARCAL1, PROP1, AMER2, FNDC8, SYTL4, ARAP3, MS4A5, BANK1, GABRR3, PAX5, UGT2B17, HSPB8, RHOXF2, CD274, SAYSD1, LOC114841035, PRSS38, ZNF721, ANK1, GPR6, SIRPB2, PCDHB6,
FAM209A, RPSA, APOL1, CLNS1A, CGB3, ANKRD53, PAG1, GGT5, MILR1, ALG10B, ISL2, SNX16, SPEGNB, VN1R1, ADGRF5, ENPP7, HGFAC, ATP1A4, PSORS1C1, SMIM22, UGDH, SH3BP2, ZACN, CABCOCO1, OR8D4,
ZBTB11, DIRAS3, MAGEB10, ARL14EP, NAMPT, LRRC74A, MYBPHL, KIF21B, WFDC6, ALDH2, FAM81B, GH1, TNFSF15, UTS2R, PRG4, CFAP107, NCS1, SLC25A52, MAB21L1, VCX3A, REM2, LRRC43, RIIAD1, IL21R, ADH1C,
AMPD1, STRC, SAP30BP, TMEM276-ZFTRAF1, PCDHB11, B3GNT8, CYB5D1, DNAH8, EVI2A, B3GALT2

Silenced gene: FNDC10
